Set: CPC006 LOVO 6H-bi 2536-10.0
Species: Homo sapiens
Database: Enrichr library LINCS L1000 Chem Pert
Set type: genes differentially expressed after treatment with a drug or compound
Resource: https://clue.io/

Up-regulated or higher (128):
- ABCF3 (ATP binding cassette subfamily F member 3)
- ABI2 (abl interactor 2)
- ACKR4 (atypical chemokine receptor 4)
- AIRIM (AFG2 interacting ribosome maturation factor)
- AKR1C2 (aldo-keto reductase family 1 member C2)
- ALAS1 (5'-aminolevulinate synthase 1)
- APBA1 (amyloid beta precursor protein binding family A member 1)
- APBB2 (amyloid beta precursor protein binding family B member 2)
- APOA1 (apolipoprotein A1)
- APOC1 (apolipoprotein C1)
- APOE (apolipoprotein E)
- APPBP2 (amyloid beta precursor protein binding protein 2)
- APRT (adenine phosphoribosyltransferase)
- ARHGAP28 (Rho GTPase activating protein 28)
- ARID1A (AT-rich interaction domain 1A)
- ARIH1 (ariadne RBR E3 ubiquitin protein ligase 1)
- ARMC1 (armadillo repeat containing 1)
- ARSD (arylsulfatase D)
- ASGR2 (asialoglycoprotein receptor 2)
- ATP2B2 (ATPase plasma membrane Ca2+ transporting 2)
- ATXN2L (ataxin 2 like)
- AURKA (aurora kinase A)
- BBIP1 (BBSome interacting protein 1)
- BCL7C (BAF chromatin remodeling complex subunit BCL7C)
- BIRC2 (baculoviral IAP repeat containing 2)
- C1orf116 (chromosome 1 open reading frame 116)
- C1orf54 (chromosome 1 open reading frame 54)
- CA12 (carbonic anhydrase 12)
- CACNA1B (calcium voltage-gated channel subunit alpha1 B)
- CACNA1D (calcium voltage-gated channel subunit alpha1 D)
- CADM4 (cell adhesion molecule 4)
- CALCRL (calcitonin receptor like receptor)
- CALU (calumenin)
- CAPG (capping actin protein, gelsolin like)
- CAPN10 (calpain 10)
- CCDC85B (coiled-coil domain containing 85B)
- CCKBR (cholecystokinin B receptor)
- CCND2 (cyclin D2)
- CD2BP2 (CD2 cytoplasmic tail binding protein 2)
- CD4 (CD4 molecule)
- CD84 (CD84 molecule)
- CDC45 (cell division cycle 45)
- CEP85 (centrosomal protein 85)
- CFAP298 (cilia and flagella associated protein 298)
- CHRDL1 (chordin like 1)
- CNMD (chondromodulin)
- COL18A1 (collagen type XVIII alpha 1 chain)
- COPS7B (COP9 signalosome subunit 7B)
- COPS8 (COP9 signalosome subunit 8)
- CRAT (carnitine O-acetyltransferase)
- CRHR2 (corticotropin releasing hormone receptor 2)
- CSF2RA (colony stimulating factor 2 receptor subunit alpha)
- CST6 (cystatin E/M)
- CUL4B (cullin 4B)
- CUL5 (cullin 5)
- DAPK1 (death associated protein kinase 1)
- DCAF11 (DDB1 and CUL4 associated factor 11)
- DCN (decorin)
- DICER1 (dicer 1, ribonuclease III)
- DSG2 (desmoglein 2)
- DTX2 (deltex E3 ubiquitin ligase 2)
- DYRK2 (dual specificity tyrosine phosphorylation regulated kinase 2)
- EDEM1 (ER degradation enhancing alpha-mannosidase like protein 1)
- EDEM2 (ER degradation enhancing alpha-mannosidase like protein 2)
- EI24 (EI24 autophagy associated transmembrane protein)
- ENDOU (endonuclease, poly(U) specific)
- ETV2 (ETS variant transcription factor 2)
- FAM182B (family with sequence similarity 182 member B)
- GATD3 (glutamine amidotransferase class 1 domain containing 3)
- GM2A (ganglioside GM2 activator)
- GNAI3 (G protein subunit alpha i3)
- GSTK1 (glutathione S-transferase kappa 1)
- GTF2H3 (general transcription factor IIH subunit 3)
- GTF3C5 (general transcription factor IIIC subunit 5)
- HTR5A (5-hydroxytryptamine receptor 5A)
- IDH3B (isocitrate dehydrogenase (NAD(+)) 3 non-catalytic subunit beta)
- IGFBP1 (insulin like growth factor binding protein 1)
- IL6ST (interleukin 6 cytokine family signal transducer)
- IMPDH1 (inosine monophosphate dehydrogenase 1)
- INPP5D (inositol polyphosphate-5-phosphatase D)
- KCNK1 (potassium two pore domain channel subfamily K member 1)
- KIF15 (kinesin family member 15)
- KLHL9 (kelch like family member 9)
- MEAK7 (MTOR associated protein MEAK7)
- MFF (mitochondrial fission factor)
- MXI1 (MAX interactor 1, dimerization protein)
- NAXD (NAD(P)HX dehydratase)
- NOTCH1 (notch receptor 1)
- NOX4 (NADPH oxidase 4)
- NPM1 (nucleophosmin 1)
- NR0B1 (nuclear receptor subfamily 0 group B member 1)
- NR0B2 (nuclear receptor subfamily 0 group B member 2)
- ODAD2 (outer dynein arm docking complex subunit 2)
- ODR4 (odr-4 GPCR localization factor homolog)
- OGFRL1 (opioid growth factor receptor like 1)
- P4HA2 (prolyl 4-hydroxylase subunit alpha 2)
- PAGR1 (PAXIP1 associated glutamate rich protein 1)
- PIGF (phosphatidylinositol glycan anchor biosynthesis class F)
- PPFIBP2 (PPFIB scaffold protein 2)
- PPIA (peptidylprolyl isomerase A)
- PPP2R5B (protein phosphatase 2 regulatory subunit B'beta)
- PTPN21 (protein tyrosine phosphatase non-receptor type 21)
- RAB3GAP2 (RAB3 GTPase activating non-catalytic protein subunit 2)
- RETREG2 (reticulophagy regulator family member 2)
- RSU1 (Ras suppressor protein 1)
- SFI1 (SFI1 centrin binding protein)
- SFN (stratifin)
- SKP1 (S-phase kinase associated protein 1)
- SLC1A4 (solute carrier family 1 member 4)
- SLC30A3 (solute carrier family 30 member 3)
- SMC1A (structural maintenance of chromosomes 1A)
- SZRD1 (SUZ RNA binding domain containing 1)
- TAF1A (TATA-box binding protein associated factor, RNA polymerase I subunit A)
- TAF7L (TATA-box binding protein associated factor 7 like)
- TAOK2 (TAO kinase 2)
- TAX1BP1 (Tax1 binding protein 1)
- TCF20 (transcription factor 20)
- TCP11L1 (t-complex 11 like 1)
- TLCD3A (TLC domain containing 3A)
- TM4SF1 (transmembrane 4 L six family member 1)
- TRAPPC11 (trafficking protein particle complex subunit 11)
- VWA7 (von Willebrand factor A domain containing 7)
- WHRN (whirlin)
- XK (X-linked Kx blood group antigen, Kell and VPS13A binding protein)
- ZKSCAN5 (zinc finger with KRAB and SCAN domains 5)
- ZNF821 (zinc finger protein 821)
- ZNF83 (zinc finger protein 83)
- ZNF862 (zinc finger protein 862)

Down-regulated or lower (100):
HNRNPH2, KLK8, ARHGAP15, HROB, AZGP1P1, CRB1, RNF24, PCM1, EPRS1, CROCC, ATP2A3, CDC14A, DNPH1, DCAF6, AMMECR1, CYP1A1, BTBD7, ADRA1A, PPP2R3C, EML3, GUF1, ABCE1, FGF14, FKBP4, OGT,
ACOT7, CTTN, EHMT1, IKBKB, AKR1C1, AMIGO2, ATP6V1D, TRPM3, SESN1, CCL5, JMJD6, MTCL1, PMP22, MRPL19, GJD2, ATP2C1, GIT2, FKBP1A, AP1M2, TFDP1, ARID4B, IL16, UBE2L6, GZMB, HFE,
KDSR, DNTTIP2, EIF1, FBLN2, DPY19L2P2, ADGRB3, FAM184A, ARF1, DNM1, CDKN1C, NPRL2, FBP2, SGF29, MACF1, DGKA, ESR1, MYO1F, BAHCC1, KNOP1, NPBWR2, CCDC15, AIMP2, SH3BP5, CADM1, TP53BP2,
HNRNPH3, CHD3, STX1A, TMEM258, CASP3, PRR15L, ATOX1, MACIR, MYBL2, GDI2, RAB21, ATG2B, DDIT4, HADHA, EPS8, DFFB, BEND5, CDK5RAP3, CNDP2, ABHD2, DSN1, TMEM242, GATA3, ACTN4, GPAA1
